Set: LJP009 MCF7 24H-sunitinib-3.33
Species: Homo sapiens
Database: Enrichr library LINCS L1000 Chem Pert
Set type: genes differentially expressed after treatment with a drug or compound
Resource: https://clue.io/

Up-regulated or higher (105):
ACTN1, AKAP8L, ALDH1A3, APOD, AREG, ARL4A, ASMTL, AURKA, BAG2, BHLHE40, BIK, CAV1, CCDC85B, CCL5, CCN1, CCN2, CD9, CDC20, CDKN1A, CENPE, CERS6, CFD, CLIC3, CLIP2, CLU,
COCH, COTL1, CPT1A, CRISPLD2, CRYBG1, CTSC, CTSL, CTSZ, CX3CL1, CXCL3, CYP3A5, DKK1, EMP3, FABP4, FOSL1, GATA6, GLIPR1, GPM6B, GZMB, H1-2, H2AC6, H2BC4, H2BC8, HBEGF, HIP1R,
HMOX1, HOMER1, IGHM, INHBB, JMJD6, KLF4, KYNU, LGALS4, LRRFIP1, MAGEA12, MAP1B, MCUR1, MLPH, MPP1, MSX1, MT1E, MT1F, MT1G, MT1H, MT1HL1, MT1X, NELL2, NOSIP, NT5E, PALLD,
PAPSS2, PGLS, PHLDA1, PHLDA2, PLA2G2A, PODXL, PRR7, RABEP2, RBKS, RGCC, RPS6KA1, S100A7, SELE, SFN, SLC39A4, SLCO1B3, SMAD3, SMNDC1, TARP, TCL1A, TMC5, TMEM158, TNFRSF1B, TOB1, TUBB2A,
TUBB2B, UBE2S, ZBTB35, ZNF91, ZYX

Down-regulated or lower (123):
ADH5, AHR, AKR1C3, ARMCX2, ARMCX3, BET1, BEX3, BEX4, BNIP3, C1S, C3, CADM1, CANX, CAPN3, CCNE2, CCNF, CD46, CDCA4, CDK1, CFB, CGRRF1, CHEK2, CLEC2B, CPB1, CPNE3,
CTSK, CXCL12, DAZAP2, DDX17, DEPTOR, DNAJB1, DOK5, DTL, EAPP, EIF2AK2, EMX2, ENO2, ERGIC3, FARP1, FEN1, FIS1, FOLR1, GGH, GINS1, GLS, GNPDA1, GPNMB, GPRASP1, GTPBP8, HADH,
HEBP1, HSPA1A, IFI44, IFI44L, IFIT1, IFITM1, IGF1R, IGFBP4, IGFBP5, IGL, IPO13, KLK5, LAMP5, LOC100505650, LY96, MAN2A1, MCM2, MDK, MELK, MINDY1, MTHFD2, MTMR9, MUC16, NEAT1, NET1,
NIBAN1, NREP, NUSAP1, PACSIN3, PCLAF, PDE1A, PEG10, PLCXD1, PRKD3, PSPH, RAB31, RAD51AP1, RBP1, RGS4, RNASE4, RNF38, RRM2, SEL1L, SELENOP, SEPTIN2, SERINC3, SERPINA6, SFRP4, SSPN, STAT1,
TCEAL9, TCF4, TFF3, TFPI2, THBS2, TMED10, TMEM38B, TMPO, TNS3, TOP2A, TOPBP1, TPP1, TSPAN6, TTC28, TUSC3, TYMS, UBE2A, UBE2C, UCP2, VCAM1, WFDC2, ZNF532, ZWINT
